Organism: Homo sapiens
Source: Harmonizome dataset Carcinogenome Chemical Perturbation Carcinogenicity Signatures
Set type: small molecule perturbation
Association: gene-small molecule perturbation associations by differential expression of gene following small molecule perturbation
Measurement: gene expression by L1000 assay

Increased expression (35):
ABCC5, P4HTM, MAP7, AMDHD2, PPARG, NUDT9, GPATCH8, MELK, MYLK, PCDHB11, KLHL21, PNKP, CHMP6, CSK, INPP4B, CEMIP2, ABHD6, KCNK1, HMOX1, BZW2, DIPK1A, CARMIL1, GSTZ1, CIAO3, LSR,
ADO, HLA-DRA, PEX11A, IDE, TIAM1, RPS6KA1, CHN1, HLA-DMA, PRR15L, IKBKE

Decreased expression (26):
- CTSD (cathepsin D)
- HAT1 (histone acetyltransferase 1)
- PLK1 (polo like kinase 1)
- ISOC1 (isochorismatase domain containing 1)
- CPSF4 (cleavage and polyadenylation specific factor 4)
- HSD17B11 (hydroxysteroid 17-beta dehydrogenase 11)
- MRPS2 (mitochondrial ribosomal protein S2)
- ZNF586 (zinc finger protein 586)
- CDKN1B (cyclin dependent kinase inhibitor 1B)
- OXA1L (OXA1L mitochondrial inner membrane insertase)
- IDH1 (isocitrate dehydrogenase (NADP(+)) 1)
- IARS2 (isoleucyl-tRNA synthetase 2, mitochondrial)
- LDHD (lactate dehydrogenase D)
- PCNA (proliferating cell nuclear antigen)
- HMGCS1 (3-hydroxy-3-methylglutaryl-CoA synthase 1)
- FGFR4 (fibroblast growth factor receptor 4)
- WASHC4 (WASH complex subunit 4)
- MAP4K4 (mitogen-activated protein kinase kinase kinase kinase 4)
- SLC7A5 (solute carrier family 7 member 5)
- HSPB1 (heat shock protein family B (small) member 1)
- VDAC1 (voltage dependent anion channel 1)
- CDC25B (cell division cycle 25B)
- FGGY (FGGY carbohydrate kinase domain containing)
- TOR1A (torsin family 1 member A)
- IFRD2 (interferon related developmental regulator 2)
- FIS1 (fission, mitochondrial 1)

Gene list: CRCGN010_HEPG2_24H:P13
(s)-cyano(3-phenoxyphenyl)methyl (1r,3r)-3-(2,2-dibromovinyl)-2,2-dimethylcyclopropanecarboxylate 20.15 um perturbation at 24 h in HEPG2 (Carcinogenome)
